Organism: Homo sapiens
Source: Enrichr library LINCS L1000 Chem Pert Consensus Sigs
Set type: genes differentially expressed after treatment with a drug or compound
Resource: https://maayanlab.cloud/sigcom-lincs/#/Download

Up-regulated or higher (247):
PKIA, SCNN1A, PRC1, SH3YL1, SOX17, SFRP4, TEK, HOXB5, PRPF4, OLFM4, MRPS2, KLK10, RETN, CANT1, SLC4A4, EIF5, HBB, EREG, ANK2, ADPRM, CHGB, THY1, MCM6, SFRP1, GJA1,
ERAP2, CAV2, ZNF586, CDC20, FXYD3, LRRC37A3, ID3, RBBP4, LHFPL6, CD200, TMEM63A, RBM34, TCIM, CASP2, TNNT1, FBN1, TLE4, PDAP1, MPO, TMEM47, HOXB6, ATP5MC3, RNASE2, AQP3, PCSK5,
PCLAF, ANXA3, SULF1, MKI67, SMC2, BACE1, CXCL8, DEPTOR, MAP3K5, GNAQ, SCD5, PLCB3, SRGN, TMEM204, SMAD4, SGPP1, IGF1, NQO2, TACSTD2, ACTG2, CRISP3, LDB2, KRT19, TPPP3, MME,
PLA2G4A, RRM2, ME2, TFF1, SLC6A3, EXOC5, CALB1, TKT, SLC2A5, REL, AGTR1, LTBP1, NMD3, S100P, LYPD3, CLC, LMO4, DKK3, CYB561, GPATCH8, DCUN1D4, AOC1, RNASE3, PRDX2, SET,
RGCC, RPS4Y1, RAB8B, PRTN3, OXA1L, KIAA0753, ASRGL1, SCGB2A1, STAR, MMD, CHRNA3, FABP6, TNFRSF21, BPI, EIF2S3, CNOT4, STOML2, DCTN4, CLEC11A, SERPINB2, ECPAS, SLC12A2, GDF15, TPBG, PTBP3,
S100A8, ABCC3, MAN1C1, ATP5F1D, MECOM, KCNJ15, SSBP1, CIAPIN1, ASNSD1, PREPL, BHLHE41, NDNF, ASXL2, AP1S1, COLEC11, ZNF264, MS4A3, HACD3, SNAI2, DLST, RTN2, REN, CXCL5, CTSG, IGFBP5,
IGFBP2, TSPAN12, ELANE, MRPL42, CDC42EP3, ABHD17B, HOXB7, NPIPB3, UBE2E3, DNAJC10, GALNT12, SEMA3A, ACTC1, KDM5D, MAB21L2, DIAPH2, HILPDA, EDF1, DLD, P3H2, PSMB7, GATM, MDFIC, GPM6B, DNAJC7,
GINS4, OLFML3, PGD, SRP72, RND3, XRCC5, KLK8, CFD, SLC30A1, LGR4, RRM1, AZU1, TBL1XR1, SNRPD1, TCN1, SLC16A5, GPI, PHC3, TIMM9, FTO, SORD, ASS1, MGLL, ALDH1A3, RPS6KA2,
EFEMP1, NRCAM, ID1, TXN, F13A1, DACT1, SCGB1D2, ATG3, TFF3, SDC1, STOM, TYMS, CANX, FAT4, PPP3CA, GALNT3, COL14A1, FERMT1, NUSAP1, PLN, PBX3, EIF5A, RNF125, KLF5, NREP,
SPATA7, MEIS2, GRK2, PSMD5, TNFAIP2, MEIS1, ESRP1, MCL1, MID1IP1, PODXL, LRRN3, STON1, SNCAIP, ZNF652, CEACAM1, DACH1, SMAD3, NRP1, MDK, HSD11B2, NUP205, TCF21

Down-regulated or lower (243):
A2M, ABAT, ACOT9, ADAMDEC1, ADH1B, ADIPOR2, AFP, AHSG, AKR1C1, AKR1C2, ALDH1A1, ALDH2, AMBP, AMDHD2, ANKRD10, ANPEP, AP1S2, APOA1, APOA2, APOBEC3B, APOC1, APOD, ATG101, ATP6V0E2, ATP9A,
ATRN, BCHE, BEX1, BPIFA1, BRD2, BRINP2, C1QA, C1QB, C2, C2CD5, C3, CAMKK2, CAPG, CAT, CCL19, CCL5, CCR5, CD163, CD38, CD3D, CD48, CD9, CDS2, CELF2, CENPB,
CFB, CHI3L1, CLDN4, CLSTN2, CLU, COL4A5, CPVL, CST3, CTH, CTNNBL1, CTSB, CTSH, CTSK, CXCL10, CXCL13, CXCL9, CYP27A1, DDIT4, DNAJA3, DSP, EGLN1, ELOVL2, ENPP1, EPHX1, EPS8,
ETNK1, FABP3, FASTKD5, FGA, FGB, FGG, FMO5, FN1, FOXG1, FOXO4, FUCA1, GABARAPL1, GEM, GGA1, GK, GLDC, GLRX, GLUD1, GLUL, GMPR, GNAS, GPC3, GPX3, GRB10, GSAP,
GYG1, GZMA, GZMB, GZMK, HAMP, HERPUD1, HEXB, HEY1, HLA-B, HLA-C, HLA-E, HLA-F, HOMER1, HOXC10, HSD17B2, HSPA1A, HSPA8, IDI1, IGFBP1, INSIG1, IQGAP2, ITIH2, ITIH3, KIF5B, KLF2,
KLK5, KLRK1, KRAS, KRT14, KRT15, KRT5, LAPTM4B, LAT2, LDLRAD4, LDOC1, LGALS2, LGALS3, LSS, MAFB, MAGEA1, MAGEA12, MAGEA3, MAGEA6, MAN2A1, MAT2A, MCOLN1, MICAL2, MLLT11, MSMB, MZB1,
NAT1, NDRG3, NEDD4, NEU1, NNMT, NOSIP, NPC2, NPEPL1, NRN1, NSFL1C, OAT, OXTR, P4HA1, PDE8B, PDPK1, PGGHG, PIK3R1, PLA2G7, PLAAT1, PLAC8, PLD3, PLEKHB1, PLXNC1, PMP22, POU2AF1,
PRDX1, PRKCB, PROM1, PSMF1, PTPRCAP, PXDC1, RAP2A, REEP1, RELN, RETREG1, RGS1, RHOC, RPN2, RRBP1, SAT1, SCAND1, SCPEP1, SDS, SELENOP, SERPINA1, SERPINA3, SERPINA7, SERPINC1, SERPIND1, SERPINF1,
SFTPA2, SFTPB, SGK1, SIDT2, SLAMF7, SLC19A2, SLC25A15, SLC38A1, SLC38A4, SLC39A14, SNX10, SOAT1, SOX9, SPEG, SPINK2, SPRY1, SRC, STAG2, STEAP1, STK26, STUB1, SULT1A1, TBC1D9, TCTA, TEX30,
TFAM, TIMP3, TMEM158, TMEM255A, TMT1A, TPST2, TRAPPC4, TSC22D1, TSPAN13, TUBA1A, TUBB2A, UBL3, WIF1, WWOX, XPNPEP1, ZBTB38, ZIC1, ZNF148

Gene set: Piceid
